CPC006 HA1E 6H-quinacrine dihydrochloride dihydrate-10.0
Homo sapiens, Enrichr library LINCS L1000 Chem Pert

Set type: genes differentially expressed after treatment with a drug or compound
Resource: https://clue.io/

Up-regulated or higher (135):
- ACO2 (aconitase 2)
- ACTB (actin beta)
- ADAM17 (ADAM metallopeptidase domain 17)
- ADAMTS7 (ADAM metallopeptidase with thrombospondin type 1 motif 7)
- ADCY9 (adenylate cyclase 9)
- ALDOC (aldolase, fructose-bisphosphate C)
- ALPK1 (alpha kinase 1)
- ANKRD34C (ankyrin repeat domain 34C)
- ANXA11 (annexin A11)
- APRT (adenine phosphoribosyltransferase)
- ARHGAP19 (Rho GTPase activating protein 19)
- ARHGAP22 (Rho GTPase activating protein 22)
- ARHGAP33 (Rho GTPase activating protein 33)
- ARHGEF6 (Rac/Cdc42 guanine nucleotide exchange factor 6)
- ARSD (arylsulfatase D)
- ATAD2 (ATPase family AAA domain containing 2)
- ATP2B2 (ATPase plasma membrane Ca2+ transporting 2)
- ATP2B3 (ATPase plasma membrane Ca2+ transporting 3)
- ATP6V1F (ATPase H+ transporting V1 subunit F)
- ATP8B2 (ATPase phospholipid transporting 8B2)
- BAG3 (BAG cochaperone 3)
- BCKDK (branched chain keto acid dehydrogenase kinase)
- BCL10 (BCL10 immune signaling adaptor)
- BET1 (Bet1 golgi vesicular membrane trafficking protein)
- BHLHE40 (basic helix-loop-helix family member e40)
- BIN3 (bridging integrator 3)
- BTBD7 (BTB domain containing 7)
- CA4 (carbonic anhydrase 4)
- CACNB2 (calcium voltage-gated channel auxiliary subunit beta 2)
- CASP6 (caspase 6)
- CBFA2T2 (CBFA2/RUNX1 partner transcriptional co-repressor 2)
- CCDC144A (coiled-coil domain containing 144A)
- CCDC91 (coiled-coil domain containing 91)
- CCNA2 (cyclin A2)
- CD24 (CD24 molecule)
- CD80 (CD80 molecule)
- CLCNKB (chloride voltage-gated channel Kb)
- CMAS (cytidine monophosphate N-acetylneuraminic acid synthetase)
- COX7C (cytochrome c oxidase subunit 7C)
- CPNE6 (copine 6)
- CPOX (coproporphyrinogen oxidase)
- CROCCP3 (CROCC pseudogene 3)
- CTC1 (CST telomere replication complex component 1)
- CYP1A2 (cytochrome P450 family 1 subfamily A member 2)
- DGCR5 (DiGeorge syndrome critical region gene 5)
- DLEC1 (DLEC1 cilia and flagella associated protein)
- DLGAP2 (DLG associated protein 2)
- DLGAP4 (DLG associated protein 4)
- DTNB (dystrobrevin beta)
- ECEL1 (endothelin converting enzyme like 1)
- FBXO24 (F-box protein 24)
- GINS2 (GINS complex subunit 2)
- GJB3 (gap junction protein beta 3)
- HBB (hemoglobin subunit beta)
- HCG4B (HLA complex group 4B)
- HDAC6 (histone deacetylase 6)
- HNRNPA3 (heterogeneous nuclear ribonucleoprotein A3)
- HNRNPDL (heterogeneous nuclear ribonucleoprotein D like)
- HUS1 (HUS1 checkpoint clamp component)
- IER3IP1 (immediate early response 3 interacting protein 1)
- IFT74 (intraflagellar transport 74)
- IFT81 (intraflagellar transport 81)
- IGFBP6 (insulin like growth factor binding protein 6)
- IGSF3 (immunoglobulin superfamily member 3)
- IL12A (interleukin 12A)
- IL22RA1 (interleukin 22 receptor subunit alpha 1)
- IL27RA (interleukin 27 receptor subunit alpha)
- ITCH (itchy E3 ubiquitin protein ligase)
- ITGA10 (integrin subunit alpha 10)
- ITGA2B (integrin subunit alpha 2b)
- ITGB4 (integrin subunit beta 4)
- ITGBL1 (integrin subunit beta like 1)
- ITPR1 (inositol 1,4,5-trisphosphate receptor type 1)
- JUN (Jun proto-oncogene, AP-1 transcription factor subunit)
- KAZALD1 (Kazal type serine peptidase inhibitor domain 1)
- KCNA10 (potassium voltage-gated channel subfamily A member 10)
- KCND3 (potassium voltage-gated channel subfamily D member 3)
- KCNMA1 (potassium calcium-activated channel subfamily M alpha 1)
- KDM4A (lysine demethylase 4A)
- KHDRBS1 (KH RNA binding domain containing, signal transduction associated 1)
- KIAA0509
- KIF5C (kinesin family member 5C)
- KLHL26 (kelch like family member 26)
- LSM14A (LSM14A mRNA processing body assembly factor)
- MAT2A (methionine adenosyltransferase 2A)
- MCTP1 (multiple C2 and transmembrane domain containing 1)
- MDN1 (midasin AAA ATPase 1)
- MFNG (MFNG O-fucosylpeptide 3-beta-N-acetylglucosaminyltransferase)
- MTERF4 (mitochondrial transcription termination factor 4)
- MTMR7 (myotubularin related protein 7)
- NABP2 (nucleic acid binding protein 2)
- NOTCH1 (notch receptor 1)
- NPTN (neuroplastin)
- NPTX1 (neuronal pentraxin 1)
- NR0B1 (nuclear receptor subfamily 0 group B member 1)
- NR0B2 (nuclear receptor subfamily 0 group B member 2)
- NR3C1 (nuclear receptor subfamily 3 group C member 1)
- NR4A1 (nuclear receptor subfamily 4 group A member 1)
- NR4A3 (nuclear receptor subfamily 4 group A member 3)
- NUDT7 (nudix hydrolase 7)
- OAT (ornithine aminotransferase)
- OGFRL1 (opioid growth factor receptor like 1)
- PARD3 (par-3 family cell polarity regulator)
- PATJ (PATJ crumbs cell polarity complex component)
- PDLIM4 (PDZ and LIM domain 4)
- PLS1 (plastin 1)
- PMEPA1 (prostate transmembrane protein, androgen induced 1)
- POU4F2 (POU class 4 homeobox 2)
- PPFIBP2 (PPFIB scaffold protein 2)
- PPIA (peptidylprolyl isomerase A)
- PRAMEF11 (PRAME family member 11)
- PRAMEF12 (PRAME family member 12)
- PRKCI (protein kinase C iota)
- PRPF18 (pre-mRNA processing factor 18)
- PRR14 (proline rich 14)
- PTGES (prostaglandin E synthase)
- PTGES3 (prostaglandin E synthase 3)
- RAB3GAP2 (RAB3 GTPase activating non-catalytic protein subunit 2)
- SEC23A (SEC23 homolog A, COPII component)
- ST8SIA3 (ST8 alpha-N-acetyl-neuraminide alpha-2,8-sialyltransferase 3)
- TAOK2 (TAO kinase 2)
- TAPBPL (TAP binding protein like)
- TCF12 (transcription factor 12)
- THAP1 (THAP domain containing 1)
- TMEM94 (transmembrane protein 94)
- TMEM97 (transmembrane protein 97)
- TOR1AIP1 (torsin 1A interacting protein 1)
- TRPM3 (transient receptor potential cation channel subfamily M member 3)
- TUBB6 (tubulin beta 6 class V)
- VAMP1 (vesicle associated membrane protein 1)
- WASHC5 (WASH complex subunit 5)
- XIST (X inactive specific transcript)
- ZNF132 (zinc finger protein 132)
- ZNF329 (zinc finger protein 329)
- ZNF821 (zinc finger protein 821)

Down-regulated or lower (102):
ADCY2, LHFPL6, TBC1D9B, EYA2, CACNA1I, CHRNG, HPRT1, DENND2D, BHMT, CAPRIN2, CENPC, BMP2K, ATF4, CYFIP2, NUSAP1, DYNC2LI1, PSMD9, GET1, CAMLG, KIF14, DCAF7, EDA, CRTC3, DACH1, SESN1,
FERMT2, TXNL4B, STAT5B, BLMH, EHMT1, PGRMC1, TCERG1, CHL1, COL9A2, ACAA1, CYTL1, ABCA2, L1TD1, RPP38, BNC2, SMNDC1, RTL10, CD28, HOXA11, SATB1, LYN, SFN, CEACAM6, GBX2, CHIC2,
CBX1, FLAD1, ARHGAP26, KPNB1, DNAH9, AHSG, CHRNA5, PLXNA1, USP6NL, DDX43, ITGB3BP, BBIP1, DCAF6, KNG1, BAHD1, ATF7IP, CNDP2, CCL5, HCG4, SH3BP5, HFE, CDKL5, CCR9, DTL, AP3D1,
EML4, ARRB2, RECK, TP53BP1, CD7, ACACA, PTPN1, AVL9, USP14, EML3, HCN2, ELF5, RFC2, CEACAM5, GAA, NUS1P3, DPY19L2P2, MYO10, AHNAK, DDX3X, L1CAM, AP1M2, MAPKAPK2, DPYS, PPP1R14B,
ZNF586, ACSBG1
